NFE2
Homo sapiens, Harmonizome dataset CM4AI KOLF21J CRISPRi Gene Perturbation Atlas

nuclear factor, erythroid 2.  (NCBI Entrez Gene Database, 4778)

Set type: gene perturbation
Association: gene-gene perturbation associations by differential expression of gene A following perturbation of gene B
Measurement: gene expression by RNA-seq

Increased expression (213):
PCDHGA1, KLF2, VIT, PTPN7, DMTN, ASPG, FCMR, DAND5, C11orf16, CCNB3, AGXT2, PRB2, NLRP3, NUTM2D, OVGP1, GCSAML, OTP, DDX43, CHRNB3, OR10A4, UCN, UPB1, AKR7L, OR2B6, SOX18,
VWA5B2, ZNF492, ZNF467, RAX, SPINK6, TNFRSF13B, SLC39A5, GJB1, SLC22A6, KCNU1, THEMIS, MYO1G, LGALS8, MMP20, CRIP1, ABCG5, ASMT, BIRC3, GFI1, ESPN, GABRA6, PAX5, CRYAA, FFAR4, DAPP1,
DHRS9, NAPSA, CIROZ, KY, LTB4R2, CCER2, PNLIPRP1, MGAT4D, SPI1, SPRR2A, SMLR1, IRAG2, VSIR, PRR20G, LY6S-AS1, OR52P1, MINDY4B, TEX13D, ANKRD40CL, GUCY1A1, TMEM275, APOBEC3H, SPATA22, GPR37L1, NR1I3,
IL31RA, TRIM60, CCDC17, RS1, PVRIG, SYCP2, CST11, CACNA1S, MEX3A, ARMCX5-GPRASP2, TBX10, GPR85, FMR1NB, TSPO2, KCNT1, KLRF1, SLAMF9, PDE6C, CD22, TESPA1, PAGE4, HPX, TBC1D10C, CAMK2B, CYP2A6,
ARR3, BTNL8, DEFB135, OTC, UBQLNL, HCRT, NIM1K, AKR1B15, KCNK4, LRRC46, KCNS2, CABP7, KCNN4, ASB4, FBXO47, OR52N1, SMPD1, EOMES, PLA2G5, WNT10A, CAPSL, LRRC25, BCL2L15, NCR3, HIGD2B,
HTR1B, TPPP2, TG, PRR35, SVOP, CYP24A1, EGR2, SMIM22, FZD1, ERP27, PPP1R3G, OR14A2, DKK2, XCR1, IFNE, CLEC2B, MKS1, CHRDL2, NPC1L1, KIF4B, NKPD1, SLITRK6, DUOXA1, GPRC5D, ANGPTL2,
RCC2, SLC24A4, OR2AG2, ZNF106, ITGAL, BCL11A, COL17A1, NOX3, PROSER3, CNTROB, MTCH2, RBM19, PAXBP1, SPSB1, NME5, AMZ1, ATP5MG, NCMAP, CTNND2, IL32, ELAC1, SPAG6, YWHAG, ITGAE, CCDC3,
ATG9B, NOXA1, RPA4, PABPC1L2A, FOSL2, IGSF22, MYO16, DCST1, SPINK13, ANKRD61, OR56A1, PWWP3A, KCNN3, CEP55, SULT6B1, HUS1B, PRRT4, PLK3, TAP2, ZNF578, IPO7, LHFPL5, SYNJ2BP, ETFA, VASH1,
AASS, FBP2, SEPTIN5, CCDC68, KHSRP, CHRNB1, GNPTG, LY75, MRPL58, NUDT6, CDR2, SPINK8, CHPF

Decreased expression (75):
SLA, UTS2B, HORMAD2, CFAP74, C3AR1, TSHZ1, TNFSF4, RAMP1, ITPKA, CYP4Z1, YY2, ACP4, ALPK2, DRICH1, UNC13C, FAM153A, STARD6, ALX4, ACTR3C, TMIGD2, TMED6, UPK1B, NMBR, GOLGA6A, CLEC4D,
NUTM2E, METTL6, PAH, BUB1B, UBP1, FAM50A, SOX12, AP2A2, PSIP1, OSBPL9, VSTM2B, PTAFR, KCNIP2, ABHD12B, COG2, RNF112, FZD8, PHLDB2, JMJD8, EFNB3, SLC5A2, ZNF524, ZNF527, QRFPR, GPALPP1,
TMEM101, GRM5, PCDHA6, MLIP, COX17, ADAT3, COLEC11, SLC25A51, ZNF768, SAP30L, SEC63, NELL2, GATB, FAM47E, PRR22, E2F2, TELO2, HMGA2, SCAP, MAGOHB, ABHD2, DCLRE1B, SORL1, IMPA2, MRPL35
